Markers Of Dorsal Motor Nucleus Of The Vagus In Myelencephalon PMID22996553
Homo sapiens, Enrichr library HDSigDB Human 2021

Study: PMID:22996553
Set type: gene signatures collected for Huntington's disease research
Resource: https://www.hdinhd.org/

Genes (227):
CACNA2D2, CHP2, SLC16A3, ILDR2, RFTN1, IL1A, VCAM1, ELAPOR1, AKR1C1, C4B_2, DMRTC1B, DDAH1, RET, APOBEC3D, IFI27, SLC10A4, LOXL1, ABCD1, L1TD1, RGMB, MET, PLPPR4, TRIM58, RSPH9, OXTR,
KCNV1, NKAIN3, GNG2, F2RL2, CAMK1G, GNG4, IFI27L2, EFNA5, CLIC1, TFAP2B, PCDH19, SLC5A7, AK7, FRMPD1, PDZK1, PRPH, DKK2, PTGFR, FXYD6P3, NPNT, RND3, TRPV2, DHRS2, DDC, TFAP2A,
SLC1A4, NKAIN4, FXYD6, CRYZ, RD3, ITIH1, CHRNA4, PCDH11Y, NECAB2, MGAT4C, SDS, SLC41A2, TENM1, IL13RA2, S100A6, RADX, NPY2R, FZD8, GABRB1, CRYGD, RGS4, GAP43, ATP7A, CMAHP, P4HA2,
FAP, CHRNA3, ODAM, SCG2, HES5, C2CD4C, MAMLD1, NR0B1, KCNJ5, PLXNC1, HTR2A, ALK, APOBEC3G, PHOX2B, DAPK1, FST, AKR1C2, TENM2, ADRA2A, CHRFAM7A, EDNRB, SSTR2, MCUB, C4A, IFI27L1,
PTBP3, OXR1, SLC18A3, PODNL1, PDE5A, NUDT11, SLC25A1, HTR2C, APOBEC3H, CDH18, PALM3, FKBP1B, AGTR1, BIRC3, MUC3B, ZCCHC12, C1QL4, LINGO2, FNDC9, PNMT, GNG12, ATP2B4, BAIAP3, CHRNA7, ADRA2C,
MYH7, C4B, NRP1, WNT4, AKR1C3, SLITRK6, NRP2, SLC7A4, PMFBP1, SUSD2, APOBEC3B, FNBP1L, TMEM132E, MUC3A, ECE2, CITED1, GDA, DMRTC1, KLHDC8B, KCNIP4, DGKB, NPHS1, SLC2A13, HMGCS1, LMO4,
SYT17, PRKCD, NUDT10, GAL, SLC40A1, RCAN3, NT5DC2, ONECUT2, PCDH11X, ANXA2, KLHL1, CELF6, GPR68, GABRE, PERP, NPS, KCNT2, CAMKV, APOBEC3F, FUT1, SCN9A, TMIE, RAB3B, CHL1, NPFFR2,
AKR1C4, TENT5A, NPY, TMEM108, TEX26, TAC1, NMB, GPRIN1, TFPI2, STX1A, SLC6A2, GPX3, AMIGO2, KLF5, ANXA2P2, CRYGC, CD38, ADCYAP1, FMO2, MAN1A1, TRPC4, EPCAM, CYB561, PDZK1P1, IL33,
CCDC187, UNC5D, CELF3, NWD2, CENPW, EPS8L1, FAM114A1, ARVCF, NELL1, RASL10A, VAT1, RPRM, ESPNL, RASL12, NEGR1, GABRQ, LUM, PRLH, SLC26A11, LRRN3, ZCCHC18, SCUBE1, SCN3B, HCRTR1, WNT5A,
CARTPT, PLPPR5
